Gene set: Megestrol_NCI-H2030
Species: Homo sapiens
Database: Harmonizome dataset Tahoe Therapeutics Tahoe 100M Perturbation Atlas
Description: Megestrol perturbation in NCI-H2030 cell line (Tahoe Therapeutics)
Set type: drug perturbation
Association: gene-drug perturbation associations by differential expression of gene following drug perturbation
Measurement: gene expression by RNA-seq

Increased expression (100):
PDE4D, DOCK4, AKAP12, CMIP, FNDC3B, PITPNC1, ROBO2, THSD4, GBE1, SAMD4A, MT2A, SMOC1, RAD51B, IMMP2L, POTEF, MCL1, ARHGAP26, PHLDB2, FLNB, AGAP1, P4HB, ATXN1, FMNL2, ZBTB20, DOCK5,
EGFR, BNIP3L, NDRG1, HIVEP2, PFN1, MSN, PKM, ASAP1, TBC1D5, FHIT, KTN1, CYP24A1, MGAT5, WWOX, VPS13B, IGFBP3, TRIO, NRG1, KYNU, MAML3, GLIS3, EGR1, ACTG1, SYNE2, DST,
FOXP1, FOS, LOC102724023, PTPRM, LPP, EPAS1, MYADM, ZSWIM6, SVIL, EXOC6B, SHANK2, TGM2, TANC2, GOLGA4, SNX14, SIPA1L1, EDIL3, APLP2, KCNMA1, ANGPTL4, CITED2, LDHA, PTPRG, CALM1, PACS1,
FOSB, GOLGB1, ASPH, HLA-A, LRMDA, ANKRD12, TTC28, UBASH3B, AKAP9, NCOA2, PTPRJ, PRKD1, IL6, ZNF638, CTIF, EXOC4, EHBP1, AKAP13, PYGL, EXT1, CDKAL1, SUPT3H, FLNA, RBMS3, FAM107B

Decreased expression (100):
- HSPA5 (heat shock protein family A (Hsp70) member 5)
- EIF1 (eukaryotic translation initiation factor 1)
- HSP90B1 (heat shock protein 90 beta family member 1)
- PTMA (prothymosin alpha)
- RBM39 (RNA binding motif protein 39)
- TFPI2 (tissue factor pathway inhibitor 2)
- FTL (ferritin light chain)
- TMSB10 (thymosin beta 10)
- CAVIN1 (caveolae associated protein 1)
- IER3 (immediate early response 3)
- WDR43 (WD repeat domain 43)
- PM20D1 (peptidase M20 domain containing 1)
- RAD21 (RAD21 cohesin complex component)
- APP (amyloid beta precursor protein)
- YWHAZ (tyrosine 3-monooxygenase/tryptophan 5-monooxygenase activation protein zeta)
- RPL19 (ribosomal protein L19)
- KDM3A (lysine demethylase 3A)
- TM4SF1 (transmembrane 4 L six family member 1)
- AHNAK (AHNAK nucleoprotein)
- TXNRD1 (thioredoxin reductase 1)
- NPM1 (nucleophosmin 1)
- TPT1 (tumor protein, translationally-controlled 1)
- RPL4 (ribosomal protein L4)
- GAPDH (glyceraldehyde-3-phosphate dehydrogenase)
- GRAMD1B (GRAM domain containing 1B)
- S100A6 (S100 calcium binding protein A6)
- VIM (vimentin)
- CANX (calnexin)
- GNAS (GNAS complex locus)
- PPP2R2A (protein phosphatase 2 regulatory subunit Balpha)
- SLC38A1 (solute carrier family 38 member 1)
- CFLAR (CASP8 and FADD like apoptosis regulator)
- HSP90AA1 (heat shock protein 90 alpha family class A member 1)
- AP2B1 (adaptor related protein complex 2 subunit beta 1)
- HIF1A (hypoxia inducible factor 1 subunit alpha)
- NOP58 (NOP58 ribonucleoprotein)
- COXFA4L3 (cytochrome c oxidase associated subunit FA4L3)
- HNRNPU (heterogeneous nuclear ribonucleoprotein U)
- USP3 (ubiquitin specific peptidase 3)
- KHDC4 (KH domain containing 4, pre-mRNA splicing factor)
- RPS4Y1 (ribosomal protein S4 Y-linked 1)
- FGB (fibrinogen beta chain)
- RTN4 (reticulon 4)
- RPLP1 (ribosomal protein lateral stalk subunit P1)
- EIF3H (eukaryotic translation initiation factor 3 subunit H)
- ERO1A (endoplasmic reticulum oxidoreductase 1 alpha)
- YWHAE (tyrosine 3-monooxygenase/tryptophan 5-monooxygenase activation protein epsilon)
- KPNB1 (karyopherin subunit beta 1)
- MARCHF6 (membrane associated ring-CH-type finger 6)
- ITGB1 (integrin subunit beta 1)
- RPL35A (ribosomal protein L35a)
- PFDN2 (prefoldin subunit 2)
- MKLN1 (muskelin 1)
- RPL23 (ribosomal protein L23)
- CYRIB (CYFIP related Rac1 interactor B)
- CYP1B1 (cytochrome P450 family 1 subfamily B member 1)
- MYL12B (myosin light chain 12B)
- IST1 (IST1 factor associated with ESCRT-III)
- RPS16 (ribosomal protein S16)
- NAMPT (nicotinamide phosphoribosyltransferase)
- ERRFI1 (ERBB receptor feedback inhibitor 1)
- RPL6 (ribosomal protein L6)
- MATR3 (matrin 3)
- SF3B2 (splicing factor 3b subunit 2)
- RPL7 (ribosomal protein L7)
- YBX1 (Y-box binding protein 1)
- DYNC1H1 (dynein cytoplasmic 1 heavy chain 1)
- NAP1L1 (nucleosome assembly protein 1 like 1)
- RBM25 (RNA binding motif protein 25)
- ANXA2 (annexin A2)
- WTAP (WT1 associated protein)
- EIF3E (eukaryotic translation initiation factor 3 subunit E)
- GARS1 (glycyl-tRNA synthetase 1)
- YBX3 (Y-box binding protein 3)
- LANCL1 (LanC like glutathione S-transferase 1)
- TAF1D (TATA-box binding protein associated factor, RNA polymerase I subunit D)
- RPS24 (ribosomal protein S24)
- BHLHE40 (basic helix-loop-helix family member e40)
- STAU1 (staufen double-stranded RNA binding protein 1)
- ZFAND3 (zinc finger AN1-type containing 3)
- YME1L1 (YME1 like 1 ATPase)
- TMEM123 (transmembrane protein 123)
- MORF4L1 (mortality factor 4 like 1)
- ECT2 (epithelial cell transforming 2)
- ARL6IP1 (ARL6 interacting reticulophagy regulator 1)
- FBXO11 (F-box protein 11)
- HNRNPD (heterogeneous nuclear ribonucleoprotein D)
- RSL1D1 (ribosomal L1 domain containing 1)
- ARPC2 (actin related protein 2/3 complex subunit 2)
- RHEB (Ras homolog, mTORC1 binding)
- SPAG9 (sperm associated antigen 9)
- FUS (FUS DNA/RNA binding protein)
- S100A10 (S100 calcium binding protein A10)
- GNB1 (G protein subunit beta 1)
- RPS25 (ribosomal protein S25)
- EWSR1 (EWS RNA binding protein 1)
- PUM2 (pumilio RNA binding family member 2)
- PSMD14 (proteasome 26S subunit, non-ATPase 14)
- KMT2E (lysine methyltransferase 2E (inactive))
- VAPA (VAMP associated protein A)
